# CPC012 VCAP 6H-BRD-K94991378-10.0

Organism: Homo sapiens
Source: Enrichr library LINCS L1000 Chem Pert
Set type: genes differentially expressed after treatment with a drug or compound
Resource: https://clue.io/

Up-regulated or higher (40):
ASH1L, HEMK1, APOC4, COPZ2, SORBS3, SMC1A, HOMER2, RBM15B, SPAG7, BRCA2, HEG1, IGHM, CCDC59, ABL1, ARHGAP35, PHGDH, PLSCR4, EGFR, UBE3B, CDH4, C11orf71, DGCR11, GLP2R, RFPL2, H2BC4,
DSN1, ABCD3, PRCP, GREM2, APOE, ODR4, HSPH1, NFIB, MELK, CEP85, CCL25, NOTCH1, HNF4G, C1orf116, RFX1

Down-regulated or lower (10):
- ACOT7 (acyl-CoA thioesterase 7)
- ARHGAP28 (Rho GTPase activating protein 28)
- ASPN (asporin)
- CCNC (cyclin C)
- DNAH3 (dynein axonemal heavy chain 3)
- ING1 (inhibitor of growth family member 1)
- ITGBL1 (integrin subunit beta like 1)
- MAPKAPK2 (MAPK activated protein kinase 2)
- PAIP1 (poly(A) binding protein interacting protein 1)
- TNFAIP8 (TNF alpha induced protein 8)
